Organism: Mus musculus
Source: KEA3, kinase perturbations GEO library
Content: genes that change after a single kinase is perturbed (GEO study)

Genes (216):
H2-Ab1, Rpl3, Plek, Cnp, Spib, Swap70, Igkv6-23, Gm3579, Fcrl1, Capg, Fth1, Rpl27a, Serp1, Cd38, Ctss, Rpl37rt, Rnf145, Fau, Rpl14-ps1, Shisa5, Cd74, Cd72, LOC433053, Rps4x, Rab30,
Rplp0, Rpsa, Btg1, Iglc3, Gm11847, Gm4076, Siglecg, Cd2, Il4i1b, Oaz1, Rilpl2, Atp5mc3, Eef1g, Coro1a, Cd19, H2-Oa, Fos, Lsp1, Rftn1, Jchain, Dtx1, Rpl28, Actg1, Cd22, Snrpe,
Rpl34, Ighm, Rps17, Camp, Rps8, Dok3, Egr3, Ltb, Rpl10, Rps3a1, Rps29, Rpl17-ps10, Fcrla, Rpl7, Rps2, Hbb-b1, BC094435, Iglv1, Rpl13a, Rpl17, Niban3, Ebi3, Gm10268, B2m, LOC100044627,
LOC630855, Ptprc, Rpl6, Nr4a1, Napsa, Rasgrp3, Rps5, Gm5526, Hvcn1, Chsy1, Plac8, Myc, H2-Eb1, Ctsz, Rps26, Cd52, Ifi30, Ephx1, AF067061, Rps15, Rps27rt, Rgs1, Rps24, Rpl4, Snn,
Btla, Rpl18, Nfkbid, Rplp2, LOC100503055, Txndc5, Ighg3, Odc1, Egr1, Cd79b, Rps25, Tuba1b, Ms4a1, Rplp1, Tmem123, Rps10, Zfp36l1, Iglc2, Rps19, Rps28, Cnn2, Rasd1, Rpl35, Rps18-ps6, Sub1,
Ero1a, Hpse, Tpt1, Rpl39-ps1, Cr2, Filip1l, Rpl14, Rpl7a, Rps18, Ppia, Npm1, Asnsd1, Rpl38, Rpl35a, Rps27a, Gm8225, Actr3, Gm10335, H2-DMb2, Rack1, Ptpn6, Gng10, Ly86, Bcl2a1d, H2-Aa,
Gimap8, Gm12508, Blk, Rpl23, Ngp, S100a8, LOC664787, Man1a, Igkv8-30, Rpl31-ps12, Nme2, LOC100048552, Tmsb4x, Mcl1, Rpl23a, H2-Ob, Gm10269, Lcp1, Pik3r4, Eef1a1, Lyn, Stx7, Pold4, Rpl22l1, Gimap4,
Cd83, Rps14, Rpl13, Rps6-ps4, Rps7, Btk, Actb, Pabpc1, Scd1, Grn, Cd79a, Rpl22, Fcmr, Ctsh, Rps16-ps2, Eef1b2, Bank1, Snx2, Lyz1, Rpl12, Fcer2a, Rpl26, Junb, Lyz2, Gm12191,
Adgre5, Rps11, Rpl10a, Rpl19, Gm5805, Rpl21, Rps23, Tnfrsf13b, H2-DMa, Rpl8, Hck, Map4k1, Rhoq, Cotl1, H3f5, Rps13

Set: BTK KO MOUSE GSE53946 SAMPLE 2833
